Organism: Homo sapiens
Source: Harmonizome dataset Carcinogenome Chemical Perturbation Carcinogenicity Signatures
Set type: small molecule perturbation
Association: gene-small molecule perturbation associations by differential expression of gene following small molecule perturbation
Measurement: gene expression by L1000 assay

Increased expression (5):
AGR2, PEX11A, ACAA1, DHRS2, DENND2D

Decreased expression (17):
GDF15, NPDC1, PUF60, SCYL3, HMG20B, CNDP2, ZDHHC6, DSG2, CANT1, CAB39, TM9SF3, GPAA1, BASP1, CIAPIN1, STXBP2, TIMM9, RAB1B

Gene list: CRCGN016_MCF10A.WT.HP_24H:E09
3,3'-dimethylbenzidine.2hcl 11.33 um perturbation at 24 h in MCF10A.WT.HP (Carcinogenome)
